Organism: Homo sapiens
Source: Enrichr library LINCS L1000 Chem Pert
Set type: genes differentially expressed after treatment with a drug or compound
Resource: https://clue.io/

Up-regulated or higher (45):
ALPL, ANK2, ATP2B1, ATP6V0E1, BIRC2, BTBD3, CALD1, CAPN1, CAPN10, CASC3, CCT8L2, CCZ1, CDKL3, CRH, CRIM1, CXCR4, DACT1, DCAF11, DENR, DLGAP4, DNMT1, DST, ELP4, EPS15, FOXN3,
FPGS, FRS2, GPER1, GPR37L1, HHEX, HK1, IFNGR1, IFRD1, KLHL20, LAMP2, NOTCH1, NPHP4, NPY, PRDM5, PRR14, PTGES, PTK2B, SPAG7, ZNF821, ZNF83

Down-regulated or lower (31):
- ABHD2 (abhydrolase domain containing 2, acylglycerol lipase)
- ADAMTS8 (ADAM metallopeptidase with thrombospondin type 1 motif 8)
- ADH5 (alcohol dehydrogenase 5 (class III), chi polypeptide)
- ANGPT2 (angiopoietin 2)
- ARHGAP25 (Rho GTPase activating protein 25)
- ARID5B (AT-rich interaction domain 5B)
- ARMC9 (armadillo repeat containing 9)
- BSPRY (B-box and SPRY domain containing)
- BTC (betacellulin)
- CACNA1I (calcium voltage-gated channel subunit alpha1 I)
- CENPC (centromere protein C)
- CHI3L1 (chitinase 3 like 1)
- CLEC4M (C-type lectin domain family 4 member M)
- DNPH1 (2'-deoxynucleoside 5'-phosphate N-hydrolase 1)
- DPY19L2P2 (DPY19L2 pseudogene 2)
- DRAM1 (DNA damage regulated autophagy modulator 1)
- DSCC1 (DNA replication and sister chromatid cohesion 1)
- DTX3 (deltex E3 ubiquitin ligase 3)
- EIF4E2 (eukaryotic translation initiation factor 4E family member 2)
- EML3 (EMAP like 3)
- FDFT1 (farnesyl-diphosphate farnesyltransferase 1)
- FKBP4 (FKBP prolyl isomerase 4)
- FNBP1 (formin binding protein 1)
- HLA-DRA (major histocompatibility complex, class II, DR alpha)
- KLHL21 (kelch like family member 21)
- LPGAT1 (lysophosphatidylglycerol acyltransferase 1)
- MELK (maternal embryonic leucine zipper kinase)
- PHGDH (phosphoglycerate dehydrogenase)
- PTPN1 (protein tyrosine phosphatase non-receptor type 1)
- RAI14 (retinoic acid induced 14)
- TNIP1 (TNFAIP3 interacting protein 1)

Set: CPC014 HA1E 6H-BRD-K52911425-10.0
